Organism: Homo sapiens
Source: Harmonizome dataset Carcinogenome Chemical Perturbation Carcinogenicity Signatures
Set type: small molecule perturbation
Association: gene-small molecule perturbation associations by differential expression of gene following small molecule perturbation
Measurement: gene expression by L1000 assay

Increased expression (1000):
DDX10, STX1A, TRIB3, FHL2, DNAJB2, ARHGEF2, INPP1, H2BC21, IER3, FOSL1, TOMM34, POLD4, TRIM13, GRB10, GTPBP2, EGFR, TGFB1I1, SARS1, EHF, ATF4, SEC61G, LOC128125814, IGFBP3, CD55, RMC1,
MAFG, PMAIP1, CHIC2, TATDN2, GNA15, UPP1, IL4R, ISG20, RASGRP3, GARS1, TRIB1, TUBA4B, ACOT9, SNAI2, SERPINB2, STIMATE, RUSC2, CDPF1, LARP6, CDCP1, IL11, AMIGO2, CTSL, BTG1, LIF,
DNAJB9, GNG11, TIPARP, TMEM184B, LMBR1L, MICALL1, DUSP5, ANXA8L1, CARS1, NCALD, PARP6, TMSB4X, ARAP3, PIK3CA, PEA15, DUSP4, CEP15, CAVIN3, ABHD4, PJA1, RNF24, RASSF2, PTX3, RUNDC3A, RTCA,
REXO2, ADAM8, CYB5R2, RTL8A, THBD, RAB11FIP5, CFAP45, GDI1, BPGM, SH3GLB1, SIGLEC5, RAB8B, RBM23, ETV6, TUBA4A, PPP1R15A, ITGA5, GABRP, EGR1, PPOX, HSPBAP1, NXF3, CAB39, ZNF506, BTN2A1,
ZNF804A, NUCB2, CSRNP2, MSN, NIBAN1, MAP7D1, CSGALNACT2, BCAR3, UPK1B, PHLDA2, ZNF410, ZRSR2, NOS1AP, YARS1, MTHFD2, SNX11, BCL10, IL1RAPL1, ERGIC2, CLIP4, NMNAT2, TIMP1, B3GNT3, QSOX1, TMEM158,
DAPP1, RBPJ, DRAP1, AOC2, KLHL4, PLA2G2F, PLEKHS1, KRT7, RTP4, QTMAN, LIN37, TFPI2, ARL4C, MICAL2, INPP4B, KRT5, RIOK3, IER2, CSNK1E, ARHGAP25, STX5, BMAL2, NUP58, GFPT1, MX1,
KRT14, PRSS3, CASC3, IER5, TARS1, FMNL3, PLAUR, PORCN, SLCO3A1, ATF3, PYGB, IFRD1, SCGB2A2, RPS6KA2, TIMP2, TAGLN3, PTK6, NCF2, CDC42EP3, CDKN1C, IL36R, CSF2, VEGFC, ETS1, THRB,
IRAK4, CLEC5A, KRT86, SEMA4A, PLPP2, LAMC2, PTPN12, SCGB1D2, GTF2B, PDGFA, NT5E, ABLIM3, MARK1, ZNF783, GBP2, CYP17A1, CAB39L, REPS2, BUD31, JOSD1, KCNE1, ZFAND1, RAB33A, CAMTA2, TUBB6,
TTLL7, S100A11, IL1B, RAB9A, CNGA1, RND3, EYA2, LHFPL2, ZNF34, MTCH1, PPP2R5B, BCL2L2, PRSS2, PFDN2, LMO4, ST3GAL1, CD9, SEZ6L, SSR2, PTN, KLF5, ZNF93, LDHB, DENND2A, RASL10A,
CLCF1, MYLIP, VPS37C, CD63, H2BC12, TSC22D3, RRAGC, BACE2, TESK1, TAC4, OXTR, PDE2A, TXNRD1, KCMF1, LOC100652777, ARHGEF18, PALM2AKAP2, RUBCN, ADCYAP1R1, DHRS9, LY6G6C, CHAC1, DCLK1, CDH4, GABRG2,
HBEGF, SLC37A1, AARS1, WDR47, SCGB2A1, PRKRIP1, ZNF586, DIRAS2, RAPGEF4, TMPRSS3, PPARD, PHF1, VPS37B, MFGE8, GCC1, CLK3, P4HTM, OGFRL1, SCG5, EIF3D, TES, TPBG, S100A2, ARHGAP9, GREM1,
RGS10, FJX1, SERPINB8, RALA, SPSB1, PRSS23, RHOC, LAMB3, CLDN4, DUSP7, VIM, FGF5, ICAM5, ENTPD3, DNAI4, PTPRT, SLC6A9, EGR3, GULP1, CACNB3, GPR137B, DLX5, SARM1, KCNG1, SERPINE1,
ERN1, PLAAT3, WARS1, MKRN1, PDCD10, KRT32, RGS16, DNAH3, TUT7, PSMD2, YEATS2, LYZL6, LPAR3, RNF10, MLPH, ABHD5, GNG12, TRIP4, STC1, INHBA, PROCR, AK5, SYT13, EPHA2, CAPRIN2,
MKNK2, PTPRN, ASNS, SWAP70, WASF2, TRAFD1, YY1AP1, SEC14L1, TSPAN5, CYP4B1, RASAL1, PLAU, TAOK3, RNF19B, OXR1, HSD3B2, LOC124906280, LOC122539214, MYO9A, ZIM3, ADAP2, MEF2B, TRIM62, TMEM40, GATA1,
CORO1A, GHR, PFKP, SIN3B, CDKN2D, SYT1, RETN, SNW1, NOL3, WBP4, LDOC1, SYN2, HDAC9, DGKB, RIN2, MAFF, NDEL1, PLXNB3, SMURF1, PFKFB3, MYO9B, MITF, YJU2B, ZC2HC1A, HLA-E,
PLAT, DUSP8, HTATIP2, NGF, UBE2L6, PRKCG, IL37, SH3BGRL3, BNIP3L, MAP2K1, DYRK3, KCNS3, ARMCX3, CD101, NPFFR1, MUC1, ELOVL1, UPK1A, VTCN1, H2BC6, LDAF1, EFHC1, OSER1, VNN2, IFIT3,
HTR2A, PRR15L, IPCEF1, AIM2, MTRF1, APOD, PLEKHG3, CYTH2, LPAR1, TPPP3, ZFP36, AICDA, FICD, CABP1, KDM6B, ABL2, VCL, SERPINB10, PHEX, PODXL, RAB6B, CHD9NB, SLC24A3, MMADHC, PTPRE,
AIFM2, ADAMTS1, PLEK2, ELL, SMIM44, BPI, DKK3, CAMK1D, MBD1, TTC9, EDN1, BTG3, HSD17B3, CAV1, PTGS2, GMFG, THSD4, MMP7, IFI16, ANGPTL2, LOC124906748, KIAA0513, ZYX, PLPP6, IRF7,
P2RX1, CRHBP, STYXL1, ANXA1, HPSE, TMPRSS2, PEX2, ACAP2, PSORS1C1, KRT81, OPTN, PFKM, CNIH4, MLLT11, ZNF611, RPF1, PSMB9, SKAP1, ST6GALNAC5, RFTN1, WNT7A, LMO3, USP3, GPRC5D, ZSCAN9,
GBP1, CAMSAP2, FSTL1, STX12, SEC14L5, WLS, ARHGAP22, PPP1R16B, CXCL2, IL15RA, TSC22D1, PAIP2B, RAI14, GRIN2A, KDM6A, ERCC1, KISS1, ARHGAP29, SLC35G2, MFSD6, NACAD, PDE1C, OSBPL2, ARSF, MAP3K7CL,
AGPAT4, CUEDC1, TRPS1, NME7, TNFSF9, LAMTOR5, PAMR1, CAMK2A, KLF7, GSTT2B, SP100, IL24, KCNA1, ZNF701, NVL, APOBEC3G, AXL, EVI2A, RIPK4, SH2B3, PCLO, CD163L1, CBX6, HECA, OLFML2A,
KXD1, ZNF467, SMURF2, HSPA6, FRMD1, STS, CCNA1, SCN3B, NPIPA6, IRF1, IFI27, WBP2, PLEKHO1, KCNK1, ZCWPW1, ELAVL4, CTNNAL1, ULBP2, EREG, ARHGEF7, KIF1A, CNKSR3, GFOD1, MYH9, VDR,
FOS, KLK5, TRIM21, GP1BA, RAC2, PARP8, PID1, MAPK7, LRRC8B, NHLH1, PANK4, SCN3A, CDC42EP2, SH2B2, PADI4, RGCC, THEMIS2, TMEM265, IFT27, ATG7, FUT3, DOCK9, ARC, PF4, SYNGAP1,
NNMT, CDADC1, TMSB15C, HERPUD1, MGLL, BZW2, RHBDF1, ADAM11, KCNK3, ZNF665, CREB5, TCP11, TAGLN2, RSPH10B2, SPINT1, OPRK1, RPS6KA6, GADD45A, PIP5K1C, CRYBA4, PGF, DTX3, GHRH, WNT6, CDK5RAP3,
FUT1, STXBP2, CRISP3, ACTL6B, MARF1, RAB4B, GLRX2, FAM13A, FAM32A, TGM5, TRIP6, ELF5, NLRP4, TRPA1, WHRN, TSPAN12, ACP3, NTRK3, KLHL24, IRS2, ARHGEF9, NRGN, CLDN7, SLC35F2, CYP11B1,
PRAMEF10, CLDN8, ADORA2B, ADAMTS5, BCAS4, UNC13A, LRP10, UBAP1, DEFA4, IVNS1ABP, NOL4, NFIL3, AMPD2, ULK1, FST, ZNF175, PKM, SRSF4, INSM1, CNIH3, SH3TC2, SLC28A3, IRF3, ANO10, ITGA2,
UCHL3, FMNL1, HEY1, CBX7, RLF, FBXL7, GBE1, CCL17, GSDMB, TRIP10, PLAAT2, NPFF, STX4, PCDHGA5, BTG4, SH3BP5, EID1, PPFIA2, TPH1, LPAR2, WDR13, CCL22, MEPE, S100A6, TNFRSF12A,
PHC2, FRMPD1, IRF9, ACTN4, KALRN, NR1H2, KDM7A, ETV1, DIPK1A, CEBPD, TSHZ2, DNAI2, TMEM140, ASB8, ZNF562, ZNF358, TRIM68, RAP1B, MC2R, TMBIM1, ADAM9, EFNA5, OSBPL3, KRT17, AMBN,
ATOSB, PLA2G4A, INHBB, CD80, MMP1, RAB38, RTN2, ZNF343, RIPK2, TMEM156, SOCS2, CCL2, SYP, ZBP1, PHF24, GOLT1B, SMIM5, JHY, DIO2, NAV2, NOX4, ARR3, C2CD2, DNAJC3, PDE6B,
MMP24OS, DHRS7, GPC1, TMEM204, EZH1, SCPEP1, ANKRD12, DRC9, MAP1B, MS4A3, ZNF415, IDS, CD40, MAST4, CA2, GPSM3, SLC30A4, CHMP5, RAB43, LMCD1, SPSB3, PRSS16, MARCHF3, ALDH1A3, UFC1,
CDC42BPA, CDKN2A, ZC3H12A, CHST4, CYP11B2, PRSS50, ACTR3, TAC3, SLFN12, ARPC1B, PPP1R10, ZBTB17, WIPF2, PTHLH, CXXC4, SPINT2, HBG1, MPPED1, GMPR, ATP6V1E1, KLF15, TOLLIP, ALOXE3, ACTG2, MAP3K9,
DLGAP4, KCNJ14, GJA1, HBE1, CRISP2, PI4K2A, SLC9A8, FNDC11, ATG4A, HSPA1L, SLC17A7, SSH1, STAT5A, ENTPD1, FSCN3, STXBP3, MAP1S, OSBPL1A, MEF2C, GHSR, COL5A2, TNS4, PRMT8, KLF11, PRDM4,
SAMSN1, RAB31, RHOG, RGPD1, SNX6, CXCL3, G0S2, ANO1, DOC2A, CD86, CDC16, COL4A5, DACH1, IL36RN, MOGAT3, PGBD5, JCAD, CLEC1B, CD24, KLK1, TMEM127, SPTBN5, FAM3C, OAS2, CMAS,
CYP11A1, ATP6V1B1, RALB, TTYH1, CST1, CRYBA2, CLDN16, ZBTB16, PRR36, IL1RAPL2, RRAGD, NCF4, ADGRF5, EFS, VPS16, WIPF1, GAREM1, FOXF2, CSRNP3, YPEL5, RHAG, AKAP13, NEBL, GPN2, PLEKHO2,
KCNQ3, ITPKB, NECAB2, NDUFS2, PRTN3, XIAP, BCL2L10, IFI44, KDR, CEACAM4, DNAI1, IL22, CRCP, CALCOCO1, KPLCE, PELO, POLM, SLC4A3, CUBN, BMP10, ZFP36L1, KHDC4, MYL6, HOXB2, PPP1R13B,
USP2, AHNAK2, FOXD1, DYNLT1, WDR26, LMO2, DCUN1D2, MADD, DYNC1I1, PPP3CA, UCMA, WFDC2, WNT5B, CHRM5, CEACAM8, TLR2, RPS6KA5, LILRA5, CASP4, HAPLN2, NHERF2, EML2, SLC75A1, PADI3, CSNK1G3,
SYTL3, SGMS1, TUFT1, EPHB6, BASP1, NTRK1, RNF34, VGLL4, PLK2, TYW2, PTBP2, CCDC33, B4GALT3, TGM3, CRYBB1, IRGQ, NRP1, C5AR1, RAB27B, HYI, UBE2H, LHX3, RASGRF1, SSR3, RIMBP2,
TGFA, HABP4, RABGAP1L, CCN3, JMJD6, FBXL12, ABI1, KCNJ4, DCX, ARAP2, GRIA3, TAB1, ARPC2, TNFSF11, OPRPN, BIRC3, ELF3, MEAK7, H2BC4, HDGFL3, LPXN, EFCC1, NT5DC3, IRF6, CREM,
SPOCK3, ADAM30, FEZF2, SRGN, GDPD3, GNAO1, ABHD8, BRAF, TBC1D15, CHRM4, SLC7A4, CAP1, ASB1, VGLL1, STAC, AKT3, ADM, CDC42EP1, BAMBI, MAPK12, FXYD5, DZANK1, NDRG1, SMIM40, CBR3,
WDR55, LY96, CDH9, MNDA, KIAA1614, LDHC, HOMER3, ST7L, ARMCX1, LYL1, ADAMTS6, LRRC14, HOOK3, PPP1R13L, ATOH1, EPN2, SLC5A4, DSE, GID4, MID2, MMP27, NLRP1, LRRFIP1, KLF9, SOS2

Decreased expression (1000):
RPS4Y1, ALDH1A1, RHOB, APOH, C5, APOA2, PROS1, HMGA2, ETFB, B4GAT1, CEBPA, CCNA2, MCM3, NIPSNAP1, MCM10, C3, DHFR, APOE, ASGR1, HSD17B10, HMMR, BIRC5, MAD2L1, MBL2, TMEM177,
AHSG, KIF11, PCBD1, CDC45, AMBP, PLK1, TOP2A, PECR, ITIH2, HPD, APOB, HADH, OIP5, THAP11, SPC25, NUDT6, CRLF1, SERPINC1, APOC1, LBR, PYCR1, NAGPA, A1CF, FBF1, ORM2,
CFI, MTTP, FABP1, SERPIND1, MAGED1, QPRT, SCCPDH, CEBPZ, CPNE2, APOC3, NME4, SERPINA7, MRPL12, UQCR10, APOM, KIF15, ADH5, AKR1D1, NEIL3, SULT1A2, EZH2, FAM169A, SHCBP1, SLC25A1, SLC25A10,
SNX5, EHHADH, APOA1, MRPL19, ALG8, ISOC1, MCM5, F7, SOAT2, CPB2, DTL, DLGAP5, ABCG5, KIF18B, IARS2, GINS2, FXN, SAA4, HEATR1, SERPINF2, PMPCA, GPS1, GPC3, FGA, DUSP9,
EXO1, PDSS1, CDCA3, ANAPC1, CRYZ, DDB1, MATN3, ANGPTL8, SERPINA10, CPVL, GAMT, UNG, SULT2A1, APEH, ABCC2, FEN1, ALDH4A1, ATAD2, ACY1, LGALS3BP, EML4, SIGMAR1, TPX2, PCYT2, SLC30A10,
KDM1A, ITIH3, KIF20A, PDF, DCXR, GAA, CHEK1, SNRPD3, ALDH18A1, QDPR, NNT, FBXO5, NCAPH, ASPSCR1, AGXT, PAH, SLC37A4, GCSH, ASGR2, ASF1B, GATD3, NDUFC1, MRPS7, IMPA2, RPS6KA3,
ABCC6, ACOX2, RNASE4, TRIP13, LMNB1, VIL1, HSDL2, NUP210, POLR1A, SLC27A5, MTHFD1, NUP160, MYO5C, PLK4, TTF2, FOXRED2, AGMAT, FKTN, ERBB3, COQ2, ABCB6, ADH6, DECR1, MGAT4A, ENOPH1,
POLA1, GATA4, TF, GINS3, SLC5A6, SLC2A4RG, ORM1, TTC38, NAE1, MGST2, MDH1, NIP7, PSME2, SESN1, ANG, PBK, GLRX5, ERI2, CA5A, HSPE1, DEXI, SERPINF1, RBP4, RFXAP, FGL1,
METTL8, TUBGCP5, SNRNP25, PPM1G, KIF18A, EIF1AY, YIF1A, PDHB, ASF1A, FDFT1, DBI, IPO4, RBL1, ASPM, IVD, ANKRD17, CEP43, CAAP1, APRT, SUPT16H, ODAM, ELP5, TSPAN6, MAGED4B, ZMYM1,
RMI1, SLC22A5, MBNL3, TM7SF3, CCNB1, CD99, CENPA, AUNIP, AKR7A2, MYBL2, PON2, ITFG1, AKT1, CCL16, SEC23A, DHRS11, TMEM38B, LIME1, DHRS2, SNX10, RAB4A, COA4, PAGR1, DHCR7, CARHSP1,
ATP6V0E2, GAS2, TIMM8A, CDK4, PEBP1, TCTN3, CENPN, NCOA4, KANSL1, ACSF2, PITX2, ABAT, DBF4, ID2, RPIA, MAT1A, PRCP, TMEM135, PTCD3, FAM110A, KIF22, PFAS, RABEPK, CIDEB, MTCH2,
NDUFS3, MAPKAP1, SLC2A2, HMGB2, SHMT1, CD320, SLC2A8, EPB41L2, CYBA, MCCC2, MRS2, PIPOX, B4GALT6, PAICS, ITGB2, HPR, ALDH5A1, GATB, SLC27A2, SLC29A2, HYAL2, PDZK1, ABCE1, ECHS1, TIMM13,
CDC20, KIF23, PCCB, ATP5F1A, ASTN2, SLC35D1, TTK, LYZ, PIGZ, TEDC2, CDCA4, PALB2, UNKL, ORC6, FAM8A1, SMARCA1, STMN1, DHCR24, PAAF1, PRPSAP1, RHBG, DOLK, TARBP1, ABHD14A, TBC1D16,
HACD2, ST20-MTHFS, TMEM97, TMEM184C, CYP27A1, DDX19A, RMND1, ACOT2, HACD1, ZNF556, VRK1, ATP5MC1, NHERF1, LCMT2, PCYOX1, POLR2L, FGB, RAD51AP1, GGH, PRMT1, REV3L, RFC3, RAB33B, GTPBP6, NCAPD3,
DHX29, NEK2, LRP5, SLC7A6, PRDX5, ACSM5, TKFC, APOC2, CDC25C, POLK, CHPT1, SRSF2, GPX3, HLF, OSBPL11, FGG, PM20D1, SAMM50, HMOX1, SYNC, CNNM3, MGAT4B, AHCY, GEMIN6, HELLS,
RETSAT, PAXIP1, UGT2A3, ACO1, UXT, PRR5, PNPLA3, ZFP30, NDUFA8, PDLIM1, KIF14, CERS2, SLC16A1, DDX3Y, KHK, PHOSPHO2-KLHL23, UROS, FKBP3, SKIC8, DAG1, ABCB4, RNF144A, CENPX, CGREF1, TK1,
ZMPSTE24, MRPS27, ECHDC1, FN3KRP, SNF8, CLCN2, BMP4, PIP4K2B, LLGL2, GINS1, FIRRM, SHQ1, UCHL5, CDKN3, NLGN4Y, ACAA2, RIDA, GIPC2, TRIM15, CDT1, ADI1, SMG8, PARPBP, TBP, LSM5,
ELAVL1, ATRAID, ERLIN2, SEPHS2, NUBPL, SAC3D1, LMAN2L, STK25, SPDL1, CDH2, TFAM, SPTLC1, S100B, G6PC3, PHB1, UXS1, RIOK2, BHMT2, CHEK2, PLA2G12A, CHAF1A, HNF1A, PDE3B, CHRNA5, POGLUT2,
ARL5A, HAMP, TFB1M, VTN, SLC38A3, BCKDHB, POLR2D, LRPPRC, LYSET, CFAP20, CDC6, FANCI, HIRIP3, MRPL23, CCNB2, TM4SF5, GSTT1, COX5B, NCAPG2, DNA2, FTCD, TUFM, ACAA1, SMPDL3A, PEX11B,
NAALAD2, TSPAN3, DDR1, ADGRA3, KIFC1, ATP7B, DCPH1, UGT2B28, STIL, GLDC, SCAF8, LDAH, SLCO2B1, MANEA, GOLPH3, SH3D19, SCN1A, DUT, ZMYM4, ITGAE, LOC112694756, SLC17A9, ATP5MC3, CD164, DDC,
SDAD1, FZD4, CETN3, NR0B2, POLR1F, ERLIN1, WDR43, PIK3R4, CYB5B, KANK1, KDM5D, KIF4A, HAAO, MCM4, HMG20A, PYGL, EIF4E, MRPL46, AURKA, IFRD2, ALDH1B1, PPIH, STARD7, MCM7, AGPAT5,
MRPL39, SPAG5, SLC25A20, SORD, ALAD, UBE4B, DMXL1, DUS1L, SGSH, LRRC47, CCL15, SRSF7, AIMP1, CKAP5, PSME1, PSRC1, HACD3, SRSF3, HNMT, EIF4A3, FLT3, POLDIP2, ACOD1, NSMCE4A, FBXL4,
CBR4, GUF1, FANCC, IGFBP1, DCK, SNTB1, ATP5PF, RNASE7, HELZ, PSMG1, IGLL1, AAAS, COQ3, SFXN1, IQGAP2, CYB561D2, C8A, KDELR2, RBBP4, RBM14-RBM4, TMX1, THOP1, TNS2, PEPD, TUBG1,
UBE2G2, ANP32A, PLIN2, ARHGAP11A, PISD, PRC1, ACADSB, EIF3CL, PGC, ARL6IP1, GALK1, LY86, TCOF1, ENTPD5, HDDC2, COX11, ACADS, CASP3, DONSON, GLYAT, OGFOD1, CCNE1, CAMKMT, LOC102724652, NUP85,
MRPS2, STOML2, PARG, ACADM, SLC10A1, FGFR4, AGBL5, HGD, CYB5A, MSH2, CEP76, TOR3A, TMEM186, POLR1G, UBXN8, COQ9, ALDH2, TLCD3A, RAD51D, GLT8D1, ZNF512B, RIOX1, MPC1, KRCC1, CDC23,
MAK16, PARP1, ENDOG, PLOD1, IREB2, RNF43, PRUNE1, UQCRC2, CENPE, UQCRC1, SLC46A3, GTF3C1, HNRNPC, NASP, TTC27, SKA1, SLC35A2, TSEN34, PPP4R3B, FKBP10, GLB1, FGFR3, NDUFA3, GPD1, NDUFAF7,
GLUL, ADPGK, NINJ1, GYS1, NHP2, TOMM70, SLC25A11, GRSF1, COL9A3, H2AX, MCM6, PRPF4, RAD51C, H1-10, GCFC2, ESRP2, HMGCS1, GCDH, TASP1, HJURP, TIMM23, HMGB3, WDR18, MRPS30, COG7,
LRIG3, BAHCC1, IGF2, TLE1, MRPL3, NUP133, ABITRAM, LDHD, VWA1, SEC31A, KCTD3, CCNG1, USP11, BLMH, GGCX, BCL7C, NUCKS1, MIS18A, PNPO, U2SURP, ASCC3, PPA2, AGPAT1, ANAPC10, GPR35,
EMC1, CDC40, MCM9, BRCA1, XPO1, LRBA, CLN6, SUOX, OGFOD3, TENM4, POLE2, SNRPA, ZMYND11, MRPL16, BOLA1, TMA16, MPZL1, SLC67A2, UBFD1, SMARCA5, MYL6B, GNPAT, MTR, PLA2G15, PEX10,
RPRD1A, CENPS-CORT, PHKB, BBS1, HIBCH, APOF, CCDC86, CALCA, TEAD4, ABHD6, UMPS, DDX28, RUVBL1, MVD, LRRC40, HEATR3, CASP6, COASY, HSD17B8, RWDD3, HADHB, TIA1, CPPED1, COX7C, GOT2,
RGN, ABCB1, HSPA4L, PCLAF, UGT2B10, ERCC6L, PEX3, MYCBP, LYRM1, UBP1, GCH1, GTSE1, TOE1, PREB, TTC31, SNX17, RAD54L, CD96, CKAP2, HAUS6, ACOT7, CCL20, LSM6, MEP1A, EPHX2,
SCAND1, SCML2, IFI30, PRMT7, DNAAF5, LANCL1, TRAM2, CSTF3, RNPEP, STX17, SERPINA3, NUDT1, C4BPB, CRTAP, MYL5, NR1H3, APH1A, TMPO, NAA15, CTDP1, SLC29A3, SLC19A1, LIPT1, LRPAP1, TMED7,
SLC2A9, SCD, ZNF443, RDH14, ZDHHC24, DNAJC9, GPER1, FXYD1, OXLD1, DDX52, UBTF, POLE, PIMREG, PHB2, LCAT, CHAF1B, TIMM10B, DTYMK, RRP1B, MRPL11, MYH10, CCT7, MRPL40, E2F8, HHEX,
ISOC2, CHCHD7, RPE, GART, EMC8, TMEM33, SPIN2B, GRAMD4, GYG2, DIXDC1, FBXO31, ATP5MF, CHURC1-FNTB, USP1, LIM2, SLC25A2, TOMM6, TRIM26, DNPH1, MAP3K7, KDELR1, AP1AR, SIVA1, EXTL2, NUP54,
RECQL4, RRM2, SORL1, ASH2L, EHBP1, DECR2, CPT2, DBNDD1, CTSO, BBS10, CDK6, ANKRD44, PEG3, MDN1, EFNA1, RFX7, SMCO4, VKORC1, HAUS7, DOK4, NDC1, CD7, LARS2, ELOVL2, CPED1,
HNRNPU, RBMX, SLC9B2, BCLAF1, CABIN1, USP14, ADD3, CKLF-CMTM1, AGA, TP53, NUDT9, G3BP1, ZNF200, HNRNPA3, COA3, ARSL, PDCD2, TIMELESS, TIPIN, WDHD1, NDUFB1, POLD1, LIPC, RUVBL2, CNPY2,
BRCC3, KRABD4, PRPF8, MAGED2, MAN1A1, ABCF3, PCMTD2, ZBTB24, POLA2, ASB9, XYLB, TBCE, AKR1A1, TSPAN13, PROM1, NID2, IL22RA1, RRN3, NUTF2, ALDH7A1, PIGN, HS2ST1, PDHA1, ZNF428, PTK7,
ACOX1, CTSC, NOL11, KDELR3, MAOB, NOC2L, SERBP1, MTUS1, GSE1, MTM1, P3H4, ID3, SMC6, EMC9, MPHOSPH9, FPGS, MS4A6A, TFDP1, GRB2, SRSF1, DCLRE1B, GPHN, SCML1, RACGAP1, SEMA4G,
HGFAC, NDUFC2, SLC22A7, ANP32E, IDH2, CSK, ETFA, DDHD2, TRAPPC2L, TSPYL1, THAP12, TYRO3, AFG3L2, VAMP3, NDRG3, PTTG1, ATP5PD, PSMB3, ATMIN, CFHR5, HPN, HADHA, DSN1, HKDC1, GJB1,
ZWINT, EPM2AIP1, ETNPPL, ERO1A, DTWD1, UQCRQ, TRMT61B, PDIA4, URM1, ELOVL6, ZWILCH, CYP1A2, POP5, SERPINA6, NUSAP1, ERG28, APLP2, SLC17A2, CHL1, CPNE1, SMARCD2, PLAC8, TXNRD3, SEC24B, SRRM1

Gene set: CRCGN015_HEPG2_48H:I10
aroclor 1260 95.81 um perturbation at 48 h in HEPG2 (Carcinogenome)
